Organism: Homo sapiens
Source: Enrichr library LINCS L1000 Chem Pert
Set type: genes differentially expressed after treatment with a drug or compound
Resource: https://clue.io/

Up-regulated or higher (40):
- ADRB3 (adrenoceptor beta 3)
- AGL (amylo-alpha-1,6-glucosidase and 4-alpha-glucanotransferase)
- AMZ2 (archaelysin family metallopeptidase 2)
- ATG12 (autophagy related 12)
- ATP2B1 (ATPase plasma membrane Ca2+ transporting 1)
- BLK (BLK proto-oncogene, Src family tyrosine kinase)
- CASQ2 (calsequestrin 2)
- CDK13 (cyclin dependent kinase 13)
- CDKN2A (cyclin dependent kinase inhibitor 2A)
- CEP131 (centrosomal protein 131)
- DDX28 (DEAD-box helicase 28)
- DHRS2 (dehydrogenase/reductase 2)
- DKK3 (dickkopf Wnt signaling pathway inhibitor 3)
- DNAL4 (dynein axonemal light chain 4)
- DOCK6 (dedicator of cytokinesis 6)
- DRD1 (dopamine receptor D1)
- DTX2 (deltex E3 ubiquitin ligase 2)
- FZR1 (fizzy and cell division cycle 20 related 1)
- HSPG2 (heparan sulfate proteoglycan 2)
- ITFG1 (integrin alpha FG-GAP repeat containing 1)
- ITGA2B (integrin subunit alpha 2b)
- KCND3 (potassium voltage-gated channel subfamily D member 3)
- NABP1 (nucleic acid binding protein 1)
- NOS3 (nitric oxide synthase 3)
- OR10J1 (olfactory receptor family 10 subfamily J member 1)
- PGM1 (phosphoglucomutase 1)
- PPP1R12B (protein phosphatase 1 regulatory subunit 12B)
- RRAGA (Ras related GTP binding A)
- RTN3 (reticulon 3)
- SGF29 (SAGA complex associated factor 29)
- TCP10L3 (t-complex 10 like 3 (pseudogene))
- TIMELESS (timeless circadian regulator)
- TMEM106C (transmembrane protein 106C)
- ZNF787 (zinc finger protein 787)
- ZNHIT3 (zinc finger HIT-type containing 3)
- ZPBP (zona pellucida binding protein)
- ZRSR2 (zinc finger CCCH-type, RNA binding motif and serine/arginine rich 2)
- ZSCAN12 (zinc finger and SCAN domain containing 12)
- ZSCAN16 (zinc finger and SCAN domain containing 16)
- ZYX (zyxin)

Down-regulated or lower (30):
ZNF79, FGF14, BICD2, ZWILCH, AASS, CYP1A2, SLC2A6, ZWINT, FGA, CHRNE, TMEM230, CCKBR, CTLA4, BBS4, CDK16, ATXN1, BPHL, DBH, NPHP4, CCDC144A, IL16, DNAH9, CD86, CD84, DSP,
IKBKB, IRS4, NQO2, ZXDB, HFE

Gene set: CPC007 HT29 24H-ncgc00011940-02-10.0
